# EGFR.ERBB2 CPC004 HCC515 24H:BRD-K70914287-300-01-0:10

Organism: Homo sapiens
Source: KEA3, L1000FWD kinase drug targets library
Content: genes that change under drugs that target the kinase (L1000)

Genes (481):
ABCG2, ACAT2, ACLY, ACTG2, ACTR2, ADAM12, ADH1C, ADIPOQ, AGAP1, AGPAT5, AGR2, AGTR1, ALDH1A1, ALDH3B1, AMIGO2, AMOTL2, ANP32E, ANXA3, ANXA4, ANXA9, AOC1, AP2A2, AQP3, ARG1, ARHGAP29,
ATG3, ATP1B3, ATP6AP1, AUTS2, BAZ2B, BCL6, BEX1, BIK, BLOC1S1, BOP1, BPIFA1, BRD2, BST2, BTG3, BZW2, C1QBP, C2CD5, CA12, CA2, CACYBP, CADM1, CARS1, CASP2, CAV1, CCDC86,
CCNG2, CCNL2, CD24, CD320, CD36, CD69, CD83, CD9, CDC20, CDC25A, CDK19, CELF2, CEMIP, CFB, CHAC1, CHI3L2, CHORDC1, CIAO3, CLCA1, CLIC4, CLK4, CLTA, COG5, COL5A2, COL6A1,
COL6A2, COL9A3, COTL1, CPD, CRABP2, CREB3L2, CREM, CRIP1, CSNK1A1, CSTA, CTDSP2, CTSK, CTSZ, CTTN, CUX2, CXCL8, CYCS, CYFIP2, CYP1B1, CYP4B1, CYP51A1, DACH1, DDAH2, DDX17, DDX21,
DDX3Y, DDX60, DEFB1, DHCR24, DHRS1, DKK3, DLD, DMBT1, DNAJA3, DOCK10, DPP4, DSCC1, DTL, DUSP2, DUSP5, EBNA1BP2, EBP, EEF1A2, EFNA1, EIF4B, EMG1, ENO1, ENSA, EPS8L1, ERBB2,
ESR1, EXO1, EXOC1, F13A1, FABP5, FABP7, FADS2, FAM50A, FAS, FCMR, FDFT1, FDPS, FGA, FGB, FGG, FGL1, FKBP11, FKBP14, FKBP1B, FLRT3, FN1, FNBP1L, FOLR1, FOSL1, FSCN1,
FXYD5, G6PD, GABARAP, GABRP, GALNT6, GART, GAS7, GEM, GFPT2, GGNBP2, GLDC, GLIPR1, GNAS, GNE, GNPTAB, GNS, GPM6A, GPM6B, GPNMB, GPRC5A, GPX3, GRK5, GRN, GSE1, GSPT1,
GSTZ1, GTF2E2, GULP1, H1-0, H2BC5, HBEGF, HDAC6, HES1, HGD, HK2, HMG20B, HMGB3, HMGCR, HMGCS1, HMGCS2, HMOX1, HSP90AA1, HSP90AB1, HSPA8, HSPA9, HSPD1, HSPE1, HSPH1, HTATIP2, IDI1,
IDS, IER3, IFI27, IFI6, IFRD2, IGFBP2, IGFBP5, IGHM, IGLL1, IL1R1, IL1R2, IL2RA, INHBB, INSIG1, IRF4, IRF9, ITGB1BP1, ITM2A, ITM2C, JAM3, JUP, KCTD5, KHDRBS3, KIF14, KIFAP3,
KLF4, KRAS, KRT14, KRT15, KRT19, KRT23, KRT5, LANCL1, LBH, LCN2, LDLR, LEPROT, LIF, LITAF, LMO2, LPIN1, LRRC59, LSS, LTF, MAGEA12, MAGEA3, MAGEA4, MAMLD1, MAP1B, MAPKAPK3,
MARCHF3, MARCHF6, MARCKSL1, MBNL2, MCM10, MCM4, MCTP2, ME2, ME3, MEGF9, MEIS1, MICB, MLPH, MMP12, MRTO4, MSLN, MSMB, MSMO1, MT1M, MUC1, MVP, MYBL2, MYH10, NAB1, NADK,
NAMPT, NAV2, NBL1, NDUFAF4, NEAT1, NELL2, NEU1, NISCH, NMB, NMU, NNMT, NOC3L, NOLC1, NOP56, NPY, NR4A3, NRIP1, NRP1, NSDHL, NT5E, NTRK2, NUPR1, OBSL1, OSBPL10, PAM,
PAN2, PCK1, PCSK1, PCSK6, PDE4B, PDGFC, PDGFRA, PDLIM1, PDSS1, PDZD2, PDZK1, PDZK1IP1, PEG10, PEG3, PFDN5, PGAM1, PGLS, PHLDA1, PHLDA2, PIGP, PIK3C2B, PIM2, PKIA, PLA2G2A, PLAT,
PLOD2, PLXNB2, POLR1G, POLR3G, POP1, PPIF, PPL, PRKACB, PRKCI, PROM1, PRPF4, PRSS23, PSMB8, PTGER4, PTGES, PTPN13, PTPRE, PUS7, PXDN, PYCARD, QPRT, RAB13, RABAC1, RAD51, RAP2A,
RASGRP1, RBM34, RBP1, REC8, RFC2, RFC5, RGS1, RGS13, RGS2, RHOBTB1, RIOX2, RNASE1, RNF103, RPL31, RPS21, RPS4Y1, RRM2, RUBCNL, RUNX3, S100A14, S100A8, SATB2, SC5D, SCARB2, SCD,
SCNN1A, SCRG1, SEL1L3, SELENOP, SEPTIN11, SERF2, SERPINE2, SERPINI1, SFN, SFRP1, SFXN1, SLC16A1, SLC16A7, SLC25A32, SLC2A10, SLC2A3, SLC30A1, SLC35E2B, SLC39A14, SLC5A6, SLC67A1, SLC6A8, SNAI2, SNX10, SOD2,
SOX11, SPATS2L, SPDEF, SPINK1, SPON2, SQLE, SRGN, SRP72, SRPK2, SRSF11, ST6GALNAC2, STC1, STEAP3, STK26, STK39, STX1A, SULF1, SYBU, SYCP2, TACSTD2, TBC1D9, TCL1A, TF, TFAM, TFRC,
TGFBR2, TGFBR3, THBS1, TM4SF4, TM7SF2, TMEM158, TMEM176A, TMEM176B, TMEM38B, TMEM47, TMEM97, TMSB15A, TMX2, TNC, TNFSF10, TNIK, TNKS, TNS3, TPD52, TPP1, TRAC, TRD, TRIM2, TRIM22, TRIP6,
TSC22D3, TSPAN13, TSPAN8, TSPYL5, TUBA1A, TUBB2A, TUG1, TUSC3, TYMS, UAP1, UBE3B, UCHL1, UCHL5, UGT2B4, USP34, VAT1, VDAC3, VSNL1, WDR13, WDR19, WIF1, WLS, WNK1, WSB2, XBP1,
YPEL5, ZEB1, ZNF331, ZNF516, ZNF83, ZSCAN31
